Organism: Mus musculus
Source: KnockTF
Method: differential expression after knockdown or knockout of a transcription factor or cofactor; direction is not given

Most changed genes, in the source's order (200):
Mbp, Plp1, Itih5, Spp1, Col3a1, Cxcl12, Tgfbi, Col6a3, Col1a1, Col4a5, Pcolce, Islr, Col1a2, Enpp1, Lgals1, Apod, Svil, Ephx1, Bmp7, Aldh1a2, Col18a1, Bmp6, Lpar1, Serpinf1, Thbd,
Col5a2, Lox, Pdgfrb, Dcn, Col15a1, Mrc1, Bgn, Slc6a20a, Col4a1, Bicc1, Cmbl, Klf4, Arx, Nid1, Rcn3, Col6a1, S100a6, Nxph1, Serpinh1, Gpx8, Lhx6, Col4a2, Lama2, Cyba, Ahnak,
Igf2, Vtn, Mycn, Laptm4a, Lamc1, Anxa2, Tgfbr2, Lrig1, Neurod1, Id1, Emp1, Ppic, Mylk, Ogn, Bdnf, Sardh, Nid2, Gjb2, Gpr88, Nr2f2, Gjb6, Lyz1, Fcgrt, Tgm2, Ehd4,
Ifitm3, Cd34, Txnip, Mxra8, Cxcl14, Id3, Fbxo2, Pttg1, Mgp, Lamb1, Rbp1, Igfbp6, Ctsh, Tie1, Mgst1, C1qa, Tmtc4, Lsp1, Fmod, Eml3, Col6a2, Cnn2, Lcp1, Rcsd1, Cnr1,
Fbln5, Osmr, Gbp7, Trim25, Pmp22, Cdhr1, Pf4, Ifitm2, Synpr, Smo, Lpp, Msn, Plekha2, St8sia2, Dab2, Suclg2, Rai14, Lgals9, Nptx2, Fzd6, Tfpi, Gsta4, Zfp36l2, Ecel1, Pisd-ps3,
Atp7a, Baalc, Casp8, Npl, Fzd7, Slc22a8, Pltp, Cgnl1, Fam43a, Cnp, Rgs9, Serping1, Ms4a6b, Mdk, Ifitm1, Tac1, Lcat, Fcgr3, Ca12, Grp, Dpyd, Cdc42ep5, Tm4sf1, Zfp423, Vim,
Rras, Rhoc, Chn2, Anxa3, Slc32a1, B3gnt5, Dcx, Paip1, Fbln2, Phldb2, Ocln, C1ql1, Manba, Dhrs7, Npnt, Cep112, Cryz, Hebp1, Stt3a, Sox10, Cdk5r2, Il6st, Igfbp2, Rell1, Ly6a,
Plekhg2, Cdkn1c, Rhoj, Gal3st1, Mmp14, Atg10, Apcdd1, Trp53inp1, Eln, Carhsp1, Aldh4a1, Aqp4, Tspan33, Ctnna1, Ltbp3, Mt2, Anxa1, Gja1, Nfe2l2, Mapk10, Anxa6, Laptm5, Hexb, Elk3, Crtap

Perturbed factor: Brca1 (DataSet_11_203)
